Gene set: Gene Changes Parp Knockdown GSE91051 1
Species: Homo sapiens
Database: Enrichr library RNAseq Automatic GEO Signatures Human
Study: GSE91051
Set type: genes differentially expressed between conditions of a GEO RNA-seq study

Up-regulated or higher (250):
EIF4EBP1, ESPNL, SLC39A13, MCRIP1, SSNA1, SEMA3F, TEDC2, ZFPM1, SLC25A1, AC005363.9, CPSF1, SH2B2, KLC2, POLRMT, GRN, MIIP, TMEM54, CAMTA2, ZDHHC8, KLHL17, H1-10, CRIP2, FKBP8, PITPNM1, TRAPPC5,
TLX3, TRAF2, DOHH, E4F1, TRAF7, DCAF15, JAG2, SSC5D, AMH, FZR1, SCAND1, JSRP1, MAFK, PGLS, HAGHL, RNH1, DPM3, SF3A2, SMIM29, HSPG2, AL135787.1, ZYX, HOMER3, OPRL1, HDAC10,
MROH6, TPRN, KIFC3, FBLN2, HRAS, SERINC2, ETFB, SRRM3, CAMK2N2, SNCG, RADIL, HBA2, RNPEPL1, AC004985.12, EVPL, SGF29, CCDC124, H2BC12L, CYBA, MIF, RPL8, UBTD1, AGPAT2, ZNF593, SLC2A4RG,
MEGF6, COPE, PPP1R14B, SCRIB, GLIS2, IGFLR1, NUBP2, NDUFS8, MRPS2, RP1-27O5.3, SFN, H2AC19, ELF3, DPP7, RASA4B, TUBB3, CCDC85B, MAP2K2, EDF1, CSK, LAMA5, ANAPC11, LRP5, RP11-244F12.1, MMP24OS,
BTBD2, UBE2SP2, CHCHD10, CTD-3074O7.11, MCRIP2, MRTFA, ISOC2, MUC5B, FAM234A, HES4, XAB2, NME3, ANKRD13B, SIVA1, HAGH, IDH3G, SART1, ADM, PRH1-PRR4, ATP5F1D, ACTG1P20, FOXP4, BCAT2, TRABD, EPN1,
GPX4, HELZ2, TBX1, FGFR4, GAA, GAS2L1, KREMEN2, CORO1B, MAPK11, SLC25A39, LIMK1, CKB, PAFAH1B3, FIBCD1, TMEM129, RP11-490G8.1, PLOD3, LTBP3, PPP1R35, PRRX2, SCAF1, RP11-159J3.1, ZNF358, PACSIN3, TECRP1,
MRPL41, PHPT1, ADAMTS2, PKN1, NPDC1, SH3GL1, SIGIRR, CLASRP, H2AC18, PEMT, JUP, RELL2, CUEDC2, TMUB1, CTB-50L17.10, ARHGDIA, CTXN1, AC008074.1, R3HDM4, WNT6, PPP1R16A, TBC1D3D, ELOB, RPS15, GLIS1,
FBXL6, MAPK8IP1, GNB2, AGRN, GPSM1, GNB1L, ARHGEF1, CHPF, LAMC3, NUCB1, MT2A, PRDX2, RHPN1, KRT13, NBEAL1, MSLN, NOXA1, ISYNA1, SDF4, CTD-2550O8.5, SBF1, GADD45GIP1, TOP3BP1, CACNA1H, PPP1R14BP3,
MPND, NACC1, RPS28P7, DPP9, RPS15P5, GLI4, CTSD, PDLIM2, CDC42EP1, AC241585.1, AJM1, COL1A1, PNPLA6, RFX1, H4C11, REEP6, AXIN1, ABCG4, ZNF524, ARVCF, SLC75A1, JOSD2, SLC25A41, TSPO, RP11-466F5.9,
PAXX, CITED4, TP53I13, SCYL1, YDJC, RAB11B, SAMD10, RAB3IL1, MFSD12, DEXI, SBNO2, DUS1L, SLC25A22, TNK2, CORO7, FLNA, RNF208, EGFL7, KDM4B, ICAM5, TSC22D4, ANTKMT, HSPB1, RPL36, PGAP6

Down-regulated or lower (250):
AASDH, AC004076.7, AC108463.2, AC241377.1, ACTR3C, ADAMTS5, ALG11, ALG8, ANKRA2, ANKRD49, ANXA1, ARL14EP, ASCC3, ASPM, ATP11C, BBOF1, BBS1, BDP1, BLOC1S5-TXNDC5, BLZF1, BMAL2, BTBD10, C18orf32, C9orf72, CAND1,
CARD16, CASP8AP2, CCDC66, CCDC7, CCNE2, CD58, CEBPZ, CENPE, CEP170P1, CEPT1, CGREF1, CMAHP, CRACR2A, CREG1, CT45A3, CTAGE15, CTD-2132N18.3, CTD-2192J16.20, CTDSPL2, CXCL10, DCLRE1A, DCUN1D1, DESI1, DNA2, DNAJB14,
DNAJC19P9, DOCK5, DPH6, DPY19L2P4, EDEM3, EIF2S2P4, EIF4EBP2, ELMOD2, ENSAP2, EPB41L4B, ERGIC2, ERI2, ERLEC1, ESCO1, ESF1, FANCB, FIRRM, FSBP, G2E3, G3BP1, GADL1, GAGE12E, GAGE12F, GAGE12G, GALC,
GALNT1, GALNT4, GLYATL2, GNPDA2, GPD2, GPHRA, GPHRB, GPR180, HACD3, HAUS6P3, HS2ST1, HSD17B11, HSP90AA4P, HSPE1, HSPE1P3, IL33, ITGAV, ITGB1, ITGB1P1, KAT2B, KCTD9, KIAA0408, KIF20B, LAMTOR3, LDHAL6CP,
LIN9, LMBRD2, LRRC37A6P, LRRIQ3, LSM12P1, LTN1, LY96, LYPD5, MAGT1, MAP1B, MARCHF7, MED21, MFAP5, MFSD1, MIPOL1, MLLT11, MOB4, MREG, MSH2, MTBP, MTERF1, N4BP2L2, NBN, NEK7, NOL11,
NOMO3, NR1H2, NUTM2A, OBI1, OSBPL8, PARP1, PCSK5, PEX11B, PGBD3, PGM5P2, PIGN, PIK3CA, PKD1P5, PLA2G4A, PLS1, PLXNC1, POLK, POMP, POT1, PPIP5K2, PPM1K, PTPRZ1, PURA, PYROXD1, PYURF,
RAB23, RAB27B, RAD1, RAD54B, RANBP3L, RANBP6, RB1CC1, RECQL, RIF1, RIOK2, RP11-152F13.13, RP11-153M7.3, RP11-15K19.2, RP11-466H18.1, RP11-474D14.2, RP11-477G18.2, RP11-529K1.3, RP11-597D13.7, RP11-745O10.4, RP3-417G15.1, RPL21P75, RPL36AP41, RPS3AP25, RPS7P11, S100A8,
SAPCD1, SAR1B, SCFD2, SELENOT, SHPRH, SLC16A4, SLC22A25, SLC28A2, SLC2A13, SLC30A7, SLC35A3, SLC39A10, SLC39A8, SLK, SMC2, SMC6, SMG1P1, SMG1P6, SP3, SPATA6L, SSX2IP, STAMBPL1, STRN3, STT3B, SYCP2L,
TAF9, TAS2R19, TENM1, TEX15, TLL2, TMED7, TMEM17, TNPO1, TP53TG3B, TRAM1, TRAPPC3L, TRMT10C, TRUB1, TSPAN12, TSPAN19, TSPAN3, TYW5, VMP1, VNN1, WDR75, ZBTB35, ZBTB6, ZCCHC17, ZDHHC15, ZDHHC20,
ZFYVE16, ZHX1, ZMYM1, ZNF180, ZNF253, ZNF28, ZNF280B, ZNF441, ZNF460, ZNF518A, ZNF528, ZNF566, ZNF615, ZNF638, ZNF644, ZNF680, ZNF700, ZNF702P, ZNF772, ZNF816, ZNF845, ZNF883, ZNF93, ZRANB2, ZWILCH
